Organism: Mus musculus
Source: Enrichr library HDSigDB Mouse 2021
Set type: gene signatures collected for Huntington's disease research
Resource: https://www.hdinhd.org/

Genes (1402):
Aak1, Aasdhppt, Abcb8, Abcd1, Abcd3, Abcf3, Abhd16a, Abi1, Abi2, Ablim1, Ablim2, Ablim3, Abr, Acaca, Acat1, Acbd5, Acly, Aco2, Acot13, Acot7, Acot8, Acp1, Acsl3, Acsl4, Acsl6,
Actb, Actn1, Actn2, Actn3, Actn4, Actr1a, Actr1b, Actr2, Actr3, Acyp2, Adam22, Adam23, Add1, Add2, Add3, Adgrb1, Adgrl1, Adgrl3, Afdn, Afg3l2, Agap1, Agap2, Agap3, Agk, Agl,
Agpat5, Ahcy, Ahcyl1, Ahnak, Ahsa1, Aifm3, Aip, Ak1, Ak3, Ak5, Akap12, Akr1a1, Aldh16a1, Aldh1l1, Aldh2, Aldh3a2, Aldh4a1, Aldh5a1, Aldh6a1, Aldh7a1, Aldoa, Aldoc, Amer2, Ampd2, Amph,
Ank1, Ank2, Ank3, Ankfy1, Ankrd24, Anks1b, Anxa1, Anxa11, Anxa2, Anxa5, Anxa6, Anxa7, Ap1b1, Ap1g1, Ap1m1, Ap1s1, Ap2a1, Ap2a2, Ap2b1, Ap2m1, Ap2s1, Ap3b1, Ap3b2, Ap3d1, Ap3m2,
Ap3s1, Ap3s2, Apc, Apod, Apoe, Apool, Appl1, Appl2, Aqp1, Aqp4, Arcn1, Arf1, Arf3, Arf5, Arfgap2, Arfgef2, Arhgap1, Arhgap21, Arhgap23, Arhgap26, Arhgap35, Arhgap39, Arhgap44, Arhgdia, Arhgef2,
Arhgef7, Arpc2, Arpc3, Arpc4, Arrb1, Atad1, Atad3a, Atat1, Atic, Atl2, Atp12a, Atp13a1, Atp1a1, Atp1a2, Atp1a3, Atp1a4, Atp1b1, Atp1b2, Atp2a1, Atp2a2, Atp2b1, Atp2b2, Atp2b3, Atp2b4, Atp4a,
Atp5pb, Atp6v0a1, Atp6v0d1, Atp6v1a, Atp6v1b2, Atp6v1c1, Atp6v1d, Atp6v1e1, Atp6v1e2, Atp6v1g1, Atp6v1g2, Atp6v1h, Atp8a1, Atp8a2, Atxn10, Auh, B3gat3, Bag3, Bag5, Bag6, Baiap2, Basp1, Bcan, Bcas1, Bckdk,
Bcr, Begain, Bin1, Blvrb, Brsk1, Bsg, Bsn, Btbd17, C1qbp, C1qc, C2cd4c, C2cd5, C3, Cacna2d1, Cacna2d2, Cacnb1, Cacnb3, Cacnb4, Cacybp, Cad, Cadps, Calcoco1, Calm1, Calm2, Calm3,
Camk2a, Camk2b, Camk2d, Camk2g, Camkk1, Camkk2, Camkv, Camsap3, Cand1, Cand2, Cap1, Cap2, Capg, Capn1, Capn5, Capza1, Capza2, Capzb, Cask, Caskin1, Cbr1, Cbr3, Cc2d1a, Ccdc124, Ccdc127,
Ccdc22, Ccdc93, Ccny, Cct2, Cct3, Cct4, Cct5, Cct6a, Cct6b, Cct7, Cct8, Cd9, Cdc42, Cdc42bpa, Cdc42bpb, Cdc42ep4, Cdh10, Cdh13, Cdh2, Cdh4, Cdk18, Cdk5, Cdk5rap3, Cdkl5, Cend1,
Cep170b, Cfl1, Cfl2, Chchd3, Chchd6, Chl1, Chmp1a, Chmp4b, Cisd1, Cit, Ckap4, Ckap5, Ckb, Clasp1, Clasp2, Clip2, Clip3, Clta, Cltb, Cltc, Clu, Cmc1, Cmpk1, Cndp2, Cnp,
Cntn1, Cntn2, Cntnap1, Cntnap2, Coasy, Cog3, Copa, Copg1, Coq10b, Coro1a, Coro1b, Coro1c, Coro2a, Coro2b, Cox4i1, Cox5a, Cox5b, Cox6b1, Cox6c, Cox7a2l, Coxfa4, Cpne5, Cpne6, Cpt1a, Cracdl,
Crat, Crip2, Crkl, Crmp1, Crtac1, Cryab, Crym, Cryz, Cse1l, Csl, Csnk1d, Csnk1e, Csnk2a1, Csnk2a2, Csrp1, Cst3, Ctbp1, Ctnna1, Ctnna2, Ctnnb1, Ctnnd1, Ctnnd2, Cyb5r1, Cybrd1, Cycs,
Cyfip1, Cyfip2, Cyld, Cyria, Cyrib, Cyth2, Cyth3, Daam1, Daam2, Dab2ip, Dad1, Dbn1, Dbnl, Dbt, Dcakd, Dclk1, Dclk2, Dctn1, Dctn2, Dctn3, Dctn4, Dcx, Ddah1, Ddost, Ddrgk1,
Ddx1, Ddx17, Ddx3x, Ddx3y, Ddx6, Decr1, Decr2, Des, Dgkb, Dglucy, Dhx30, Dip2b, Diras2, Dlat, Dld, Dlg1, Dlg2, Dlg3, Dlg4, Dlgap1, Dlgap2, Dlgap3, Dlgap4, Dlst, Dmtn,
Dmwd, Dmxl2, Dnaja1, Dnaja2, Dnaja3, Dnajb1, Dnajb2, Dnajb4, Dnajb6, Dnajc11, Dnajc13, Dnajc19, Dnajc6, Dnm1, Dnm1l, Dnm2, Dnm3, Dock1, Dock10, Dock2, Dock3, Dock4, Dock5, Dock9, Dpm1,
Dpp6, Dpysl2, Dpysl3, Dpysl4, Dsp, Dst, Dstn, Dtna, Dusp3, Dync1h1, Dync1i1, Dync1i2, Dync1li1, Dync1li2, Dynll1, Dynll2, Dynlrb1, Dynlrb2, Eci3, Edaradd, Eea1, Eef1a1, Eef1a2, Eef1d, Eef1g,
Eef2, Efhd2, Efr3a, Efr3b, Ehd1, Ehd3, Ehd4, Eif2ak2, Eif2s1, Eif3c, Eif4a2, Eif4g1, Elfn2, Elmo2, Emc1, Emc2, Emc4, Eno1b, Eno2, Eno3, Enpp6, Epb41, Epb41l1, Epb41l2, Epb41l3,
Epb42, Epha4, Eppk1, Eps15l1, Epx, Erbin, Erc1, Erc2, Erlin1, Erlin2, Esyt1, Esyt2, Etfb, Evl, Exoc1, Exoc2, Exoc3, Exoc4, Exoc5, Exoc6, Exoc6b, Exoc7, Exoc8, Ezr, Faah,
Fabp3, Fabp7, Fam107a, Fam171a1, Fam241b, Fam81a, Farp1, Farsa, Farsb, Fasn, Fbxo2, Fbxo41, Fdps, Fgb, Fgf2, Fgg, Fis1, Fkbp15, Fkbp1b, Fkbp4, Fkbp8, Flii, Flna, Flot1, Flot2,
Fmn2, Fmnl1, Fmnl2, Fmnl3, Fn3k, Fryl, Fscn1, Fsd1, Fth1, Fxr2, Fyn, Gabarapl2, Gabbr1, Gabbr2, Gabra1, Gabra4, Gak, Gap43, Gapdhrt2, Gapvd1, Gas7, Gdap1, Gdap1l1, Gdi1, Gdi2,
Gfap, Gga3, Gipc1, Git1, Gja1, Glg1, Glipr2, Glod4, Gls, Glud1, Glul, Gna11, Gna13, Gna14, Gnai1, Gnai2, Gnai3, Gnao1, Gnaq, Gnas, Gnaz, Gnb1, Gnb2, Gnb4, Gnb5,
Gng12, Gng2, Gng3, Gng7, Gnl1, Gnpat, Golga7b, Golgb1, Got1, Got2, Gpc1, Gpd2, Gphn, Gpr158, Gprc5b, Gprin1, Gpsm1, Gpx1, Gpx4, Grhpr, Gria1, Gria2, Gria3, Gria4, Grin1,
Grin2a, Grin2b, Grin2d, Grk2, Grm2, Grm5, Gsk3b, Gsn, Gstk1, Gstm2, Gstm7, Gsto1, Gstp1, Guk1, Gykl1, Hacd3, Hadh, Hadha, Hadhb, Hapln1, Hapln2, Hars2, Hck, Hdlbp, Hecw1,
Hecw2, Hgs, Hibch, Higd1a, Hip1, Hip1r, Hk1, Hmox2, Hnrnpa1, Hnrnpk, Hnrnpm, Homer1, Homer2, Hook3, Hpca, Hsd17b12, Hsd17b4, Hsdl1, Hsdl2, Hsp90aa1, Hsp90ab1, Hsp90b1, Hspa12a, Hspa1a, Hspa1b,
Hspa1l, Hspa2, Hspa4, Hspa4l, Hspa5, Hspa8, Hspa9, Hspb1, Hspb8, Hspd1, Hsph1, Htt, Icam5, Idh2, Idh3a, Ighm, Igsf21, Igsf8, Immt, Impa1, Ina, Inf2, Ipo5, Ipo7, Iqgap1,
Iqsec1, Iqsec2, Iqsec3, Irgq, Ist1, Itsn1, Itsn2, Jup, Kalrn, Kank2, Kbtbd11, Kcnab2, Kcnq2, Kctd12, Kctd16, Kctd8, Kdg4, Kif1a, Kif20b, Kif21a, Kif2a, Kif2b, Kif2c, Kif3a, Kif5a,
Kif5b, Kif5c, Klc1, Klc2, Kpna1, Kpnb1, Kras, Ktn1, L1cam, Lamtor1, Lancl1, Lancl2, Lap3, Lasp1, Lcp1, Ldha, Ldhb, Letm1, Lgals8, Lgi1, Lima1, Limch1, Lin7a, Lin7b, Lin7c,
Lingo1, Lipe, Llgl1, Lmnb2, Lmo7, Lmtk2, Lmtk3, Lonp1, Lrp1, Lrpprc, Lrrc40, Lrrc47, Lrrc57, Lrrc59, Lrrc7, Lrrc73, Lrrc8a, Lrsam1, Lsamp, Ly6h, Lyn, Lynx1, Lzts3, Macf1, Macrod1,
Madd, Mag, Magi2, Maoa, Maob, Map1a, Map1b, Map1lc3a, Map2, Map2k1, Map2k2, Map4, Map6, Map6d1, Map7d1, Mapk1, Mapk3, Mapk8ip3, Mapre1, Mapre2, Mapre3, Mapt, Marcksl1, Mark1, Mark2,
Mars1, Mbp, Mccc2, Mdh1, Mdh2, Mff, Mfn2, Mink1, Mog, Mogs, Mpo, Mpp1, Mpp2, Mpp7, Mprip, Mras, Msn, mt-Co2, Mtarc2, Mtch1, Mtch2, Mtdh, Mthfd1, Mthfd1l, Mtx1,
Mvp, Mycbp2, Myh10, Myh11, Myh14, Myh9, Myl12b, Myl6, Myl6b, Myo18a, Myo1b, Myo1c, Myo1d, Myo1e, Myo1f, Myo5a, Myo6, Nap1l4, Napa, Napb, Napg, Ncald, Ncam1, Ncam2, Ncan,
Ncdn, Nckap1, Nckap1l, Nckipsd, Ndrg1, Ndrg2, Ndufa10, Ndufa12, Ndufa13, Ndufa2, Ndufa5, Ndufa7, Ndufa9, Ndufb10, Ndufb4, Ndufb6, Ndufb7, Ndufb8, Ndufb9, Ndufs1, Ndufs2, Ndufs3, Ndufs6, Ndufs7, Ndufv1,
Ndufv2, Nebl, Nefh, Nefl, Nefm, Negr1, Neo1, Nfasc, Ninj2, Nipsnap1, Nipsnap2, Nlgn2, Nme1, Nme3, Nnt, Nomo1, Nop58, Npepps, Npm1, Nptn, Nptx1, Nras, Nrcam, Nrn1, Nrxn1,
Nrxn3, Nsf, Nsfl1c, Nt5c1b, Nt5e, Ntm, Nudcd2, Numbl, Ogdh, Ogdhl, Ogt, Ola1, Olfm1, Omg, Opa1, Opcml, Oxct1, Oxr1, Pabpc1, Pabpc4, Pacs1, Pacsin1, Pacsin2, Padi2, Paics,
Pak1, Palm, Pam16, Park7, Parp1, Pbp2, Pbxip1, Pcbp1, Pcbp2, Pcca, Pcdh1, Pclo, Pcmt1, Pdcd6ip, Pde1a, Pde2a, Pde8a, Pde8b, Pdha1, Pdha2, Pdhb, Pdhx, Pdia3, Pdia6, Pdk3,
Pdpk1, Pdxk, Pdxp, Pex11b, Pfkl, Pfkm, Pfkp, Pfn1, Pgam1, Pgam5, Pgd, Pgk1, Pgm2l1, Phactr1, Phb2, Phf24, Phgdh, Phldb1, Phyhip, Pi4ka, Pin1rt1, Pip4k2a, Pip4k2b, Pip5k1c, Pitpna,
Pkm, Pkn1, Pkp4, Plcb1, Plcb4, Plcd1, Plcd3, Plcg1, Pld3, Plec, Plekha1, Plekha5, Plekha6, Plgrkt, Pllp, Plp1, Plpbp, Plpp3, Plppr4, Plxna1, Plxna2, Plxna3, Plxna4, Pmvk, Pnkd,
Pnpla6, Por, Ppfia1, Ppfia2, Ppfia3, Ppfia4, Ppia, Ppib, Ppid, Ppil1, Ppp1ca, Ppp1cb, Ppp1cc, Ppp1r12a, Ppp1r21, Ppp1r7, Ppp1r9a, Ppp1r9b, Ppp2r1a, Ppp2r5d, Ppp3ca, Ppp3cb, Praf2, Prdx1, Prdx2,
Prdx5, Prdx6, Prex1, Prkacb, Prkar1a, Prkar2a, Prkar2b, Prkca, Prkcb, Prkce, Prkcg, Prkdc, Prkra, Prmt5, Prodh, Prph, Prps1, Prr7, Prrt1, Psd, Psd3, Psmb6, Psmc1, Psmd11, Psmd14,
Psmd2, Ptk2, Ptk2b, Ptpn11, Ptpn23, Ptprd, Ptprf, Ptprs, Ptprz1, Pura, Purb, Pygb, Pygm, Qdpr, Rab10, Rab11b, Rab11fip5, Rab13, Rab14, Rab15, Rab18, Rab1a, Rab1b, Rab21, Rab35,
Rab3a, Rab3c, Rab3gap1, Rab3gap2, Rab4b, Rab5a, Rab5b, Rab5c, Rab6a, Rab6b, Rab8b, Rac1, Rala, Ralgapa1, Rangap1, Rap1a, Rap1gap, Rap1gds1, Rap2c, Rapgef2, Rapgef4, Raph1, Rasal1, Rasal2, Rasgrf2,
Rbx1, Rdx, Reep5, Relch, Reps2, Rftn1, Rgs7, Rhoa, Rhob, Rhog, Rhot1, Rhot2, Ric8a, Rimbp2, Rims1, Rin1, Rmdn3, Rock1, Rock2, Rogdi, Rph3a, Rpl10a, Rpl12, Rpl13, Rpl13a,
Rpl14, Rpl18a, Rpl23a, Rpl24, Rpl3, Rpl30, Rpl35rt, Rpl36, Rpl38, Rpl4, Rpl6, Rpl7, Rpl7a, Rpl8, Rpl9, Rplp0, Rpn1, Rpn2, Rps11, Rps13, Rps14, Rps15a, Rps16, Rps17, Rps18,
Rps19, Rps25, Rps27, Rps3, Rps5, Rps8, Rrbp1, Rtcb, Rtn1, Rtn3, Rtn4, Rtn4rl2, Rufy3, Ryr2, Ryr3, Sacm1l, Sacs, Samm50, Sar1a, Sbf1, Sbf2, Scai, Sccpdh, Scfd1, Scin,
Scrib, Scrn1, Sdcbp, Sec13, Sec14l2, Sec22b, Sec23a, Sec24c, Sec31a, Septin10, Septin11, Septin2, Septin3, Septin4, Septin5, Septin6, Septin7, Septin8, Septin9, Sestd1, Sfn, Sfxn1, Sfxn3, Sfxn5, Sgcd,
Sgip1, Sgsm1, Sh3gl1, Sh3gl2, Sh3gl3, Sh3glb2, Sh3pxd2a, Shank1, Shank2, Shank3, Shisa7, Shmt2, Shtn1, Sipa1l1, Sirpa, Sirt2, Slc12a2, Slc12a5, Slc17a7, Slc1a2, Slc1a3, Slc25a1, Slc25a11, Slc25a12, Slc25a13,
Slc25a18, Slc25a22, Slc25a3, Slc25a31, Slc25a4, Slc25a46, Slc25a5, Slc27a1, Slc27a4, Slc2a1, Slc3a2, Slc4a1, Slc4a4, Slc8a2, Slirp, Slk, Snap25, Snap91, Snd1, Snph, Snta1, Sntb1, Sntb2, Snx1, Snx12,
Snx2, Snx27, Snx3, Snx4, Snx5, Snx6, Snx9, Sorbs1, Sorbs2, Spacdr, Specc1, Spire1, Sptan1, Sptb, Sptbn1, Sptbn2, Sptbn4, Src, Srcin1, Srgap3, Sri, Srpk2, Srprb, Ssbp1, Stat1,
Stip1, Stk32c, Stk38l, Stk39, Stom, Stoml2, Strap, Strn4, Stub1, Stum, Stx12, Stx1a, Stx1b, Stx7, Stxbp1, Stxbp3, Stxbp5, Sucla2, Suclg1, Sv2a, Svip, Syn1, Syn2, Syn3, Syncrip,
Syne1, Syngap1, Syngr3, Synj1, Synm, Synpo, Syp, Syt1, Syt5, Syt7, Tacc1, Tagln2, Tagln3, Taldo1, Taok1, Taok2, Tbc1d17, Tbc1d24, Tbcb, Tbcd, Tbk1, Tcp1, Tcp11l1, Tfam, Them6,
Timm50, Tjp1, Tjp2, Tkt, Tln1, Tln2, Tmem126a, Tmem245, Tmem256, Tmod1, Tmod2, Tnc, Tnpo1, Tnr, Tollip, Tom1l2, Tomm20, Tomm34, Tomm40l, Tpi1, Tpm1, Tpm3, Tpm4, Tpp1, Tppp,
Trap1, Trappc3, Trappc9, Trim2, Trim3, Trio, Tsc2, Tsg101, Ttc7b, Tuba1a, Tuba1b, Tuba4a, Tubb2a, Tubb2b, Tubb3, Tubb4a, Tubb4b, Tubg1, Tubg2, Tufm, Twf1, Txnl1, Uba1, Ubb, Ubc,
Ube2m, Ube2n, Ube2v2, Ube3c, Ube4a, Ubl4a, Ubr4, Ubxn6, Uchl1, Ufl1, Ugp2, Unc13a, Upf1, Uqcrb, Uqcrc1, Uqcrc2, Uqcrfs1, Uso1, Usp14, Usp15, Usp5, Usp9x, Usp9y, Vac14, Vamp2,
Vamp3, Vapa, Vapb, Vat1, Vcan, Vcl, Vcp, Vcpip1, Vdac1, Vdac2, Vdac3, Vgf, Vim, Vps11, Vps16, Vps18, Vps29, Vps33a, Vps35, Vps39, Vps45, Vps4a, Vps51, Vps52, Vps53,
Vps8, Vsnl1, Vta1, Wasf1, Wasf2, Wasf3, Washc4, Washc5, Wasl, Wdr1, Wdr37, Wdr47, Wdr48, Wdr7, Wdr91, Wfs1, Wipf2, Wnk1, Xpo1, Xpo7, Yes1, Ywhab, Ywhae, Ywhag, Ywhah,
Ywhaq, Ywhaz

Gene set: Postsynaptic Density Proteins PMID21170055
Study: PMID:21170055
